Organism: Rattus norvegicus
Source: Enrichr library DrugMatrix
Set type: genes differentially expressed in rat or human cells and tissues after a compound
Resource: https://ntp.niehs.nih.gov/drugmatrix/

Up-regulated or higher (314):
Abcb11, Abcc2, Abhd2, Acaa1b, Acadl, Acadm, Acads, Acadvl, Acat1, Ace, Adhfe1, Adtrp, Ahcy, Aif1, Akr1a1, Alad, Amfr, Ammecr1l, Ang, Ankrd13c, Anpep, Apoa2, Apoa5, Apoc1, Araf,
Asgr1, Asgr2, Atp2b1, Atp5f1a, Atp5mc1, Atp5mc3, Atp6v0b, Avpr1a, Azgp1, Baat, Babam2, Bola1, Bri3, C13h1orf115, C1qa, C1qc, C1s, C5h1orf50, C9, Cavin3, Cbs, Ccdc80, Ccl6, Cd74, Cdh1,
Cebpa, Cenpi, Cfi, Chka, Chmp5, Clcn1, Clec4f, Clu, Cnot8, Cnppd1, Cops4, Cops6, Cops9, Cox7b, Cp, Cpq, Cpt1a, Cr1l, Creg1, Csde1, Cstb, Cth, Ctla2a, Ctsf, Ctsh,
Ctsl, Cul3, Cxcl9, Cxxc5, Cyb5a, Cyp1a2, Cyp2a2, Cyp2c6, Cyp2e1, Cyp2f4, Cyp3a18, Cyp3a23-3a1, Ddc, Decr1, Depp1, Dhtkd1, Diaph1, Dnajc9, Dnase1l3, Dnpep, Dpp4, Dpys, Dram2, Ece1, Eef1b2,
Eef2, Eif5, Emc3, Enpp1, Enpp2, Erlin1, Esd, F10, Fabp1, Fabp7, Fads1, Fahd2a, Fam120a, Fbp1, Fbxw5, Fcna, Fndc3a, Foxa2, Fth1, Furin, Fzd5, Gabarap, Gars1, Gck, Gckr,
Gdf15, Ggh, Gmppa, Gpnmb, Grn, Grpel1, Gstm1, H1f0, H2az2, Hacl1, Hadhb, Hao2, Hexa, Hhex, Hmgn1, Hp, Hprt1, Hsd17b2, HSD3B, Hsd3b7, Hspa5, Hspa8, Ibsp, Icam1, Ifngr1,
Ip6k1, Irf2bpl, Irf7, Isca2, Itih4, Ivd, Kcnt1, Klf9, Klkb1, Kmt2b, Kptn, Lamp1, Lamp2, Lgals3bp, Lgals8, Litaf, LOC100125365, LOC679725, Ltap1, Ly86, Maf, Mag, Map2k5, Mgat3, Mgmt,
Minpp1, Mogs, Mpc1, Mpnd, Mrpl41, Mrpl9, Mrps23, Mtarc2, Myh9, Myo1b, Ndufa5, Ndufb10, Ndufb5, Nedd4, Nipsnap3a, Nlgn2, Nudt4, Nupr1, Oas1k, Orm1, Osgin1, Pacc1, Pah, Pbld1, Pcbp1,
Pccb, Pdia5, Pigr, Pkdcc, Pklr, Plac8, Plcg1, Plekhb1, Plpp2, Plpp3, Pmpca, Ppp1ca, Prdx4, Proc, Prr14, Psma5, Psmb10, Psmb3, Psmb9, Psmc2, Psmd2, Psme1, Psme2, Psme4, Pts,
Puf60, Rab11a, Rbbp7, Rbis, Rbp1, Rcl1, Reep6, Retreg1, Rida, Rnaset2, Rnh1, Rpl10, Rpl10a, Rpl12, Rpl23, Rpl39, Rps11, Rps15, Rps6, Samd9, Scarb1, Sdcbp, Sdf4, Sds, Selenof,
Selenoh, Selenop, Serpina10, Serpina11, Serpina3c, Serpina3m, Serpina3n, Serping1, Sert1, Sft2d2, Sike1, Slc37a4, Slc38a3, Slc39a8, Slco2b1, Smad5, Smagp, Snw1, Son, Sparc, Srd5a1, St3gal6, Stau1, Stk10, Stmn1,
Suclg1, Sult1a1, Sult1e1, Sypl1, Tagln2, Tbca, Tfam, Tgoln2, Tmem176a, Tmem183a, Tmem248, Tmlhe, Tmt1a, Tpt1, Trak1, Tsen34, Tubb4b, Tubb5, Txndc15, Tyrobp, Ube2b, Ube2e2, Ube2j2, Ube2l6, Ubl3,
Urod, Use1, Usf2, Usp18, Usp7, Vdac2, Vdac3, Wbp1l, Wbp2, Wdr83os, Ybx1, Yipf1, Ywhag, Zfand6

Down-regulated or lower (286):
Abca8a, Abhd14b, Abtb2, Acly, Acsl1, Acta2, Adh1c, Adi1, Adipor2, Adss2, Agpat2, Akap4, Akr1d1, Alas2, Alb, Aldh3a2, Aox1, Apcs, Apoa1, Apoe, Aqp5, Arhgef28, Tat, Atp5f1d, Atp5mc2,
Atp5pb, Atp5po, Banf1, Bet1, Bkgd, Bzw1, C1qbp, C3, Ca3, Ca5a, Canx, Carhsp1, Ccdc47, Cd302, Cdc42, Cdo1, Cela1, Cept1, Ces1c, Cisd1, Clpx, Cmc1, Cmpk1, Col4a1, Comt,
Cox5a, Cpb2, Creld2, Crot, Csad, Ctbp1, Ctsc, Cycs, Cyp2c11, Cyp2c22, Cyp7a1, Dab2ip, Dapk1, Dcxr, Dgat2, Dhrs1, Dhrs3, Dio1, Uox, Dpyd, Dstn, Dusp2, Ebp, Eci3, Eif4g2,
Ephx1, Ethe1, Etnk1, Fam98a, Fasn, Fem1b, Fetub, Fgb, Fh, Fkbp11, Fmo1, Fst, G0s2, G3bp2, G6pc1, Gbe1, Gc, Gchfr, Gclc, Glod5, Glyatl2, Gne, Gnmt, Gnpnat1, Gpalpp1,
Grhpr, Gsta2, Gstt3, Haao, Hadh, Herpud1, Hikeshi, Hmga2, Hpn, Hrg, Hsd17b6, Hspe1, Immt, Inhbe, Inpp5b, Insig2, Itih3, Jtb, Kcna2, Kdelr2, Khk, Pnp, Kynu, Lage3, Lamtor1,
Lcat, Ldha, Ldhal1, LOC685548, Lrpprc, Lyve1, Mal2, Manf, Maob, Marveld1, Masp1, Mat1a, Mbl1, Mdh2, Me1, Mgst1, Mif, Mpst, Mrfap1, Mrpl15, Mrpl17, Mrpl18, Mrps24, Mrps5, Msantd4,
Msmo1, Msrb1, Mtarc1, Mtch2, Ndufa10l1, Ndufa3, Ndufaf8, Ndufb11, Ndufb7, Ndufb8, Ndufs7, Nfe2l2, Nipsnap1, Nme2, Nme6, Nnt, Nob1, Npm1, Nptxr, Nr1h3, Nrep, Nsdhl, Oaf, Osbpl9, Otc,
P4hb, Pabir1, Pck1, Pdia4, Pecr, Perp, Pgam1, Pgap6, Phb2, Plau, Pmvk, Pnrc1, Polg2, Pon1, Pon2, Popdc2, Ppa1, Ppif, Ppp1r3c, Ppp2r1b, Prdx1, Prodh1, Prodh2, Prph, Psma2,
Psma6, Psmc1, Psmd4, Psmg1, Pttg1ip, Rab38, Rack1, Rad23b, Rarres2, Rbbp6, Rbm25l1, Rcbtb2, Retsat, RGD1561181, RGD1565157, Rnase4, Rnf139, Rnf5, Rpl18, Rps10, Rps17, Rps20, Rps3a, Rps8, Rrp7a,
Sar1b, Sc5d, Scp2, Sec11a, Sephs2, Serf2, Serpind1, Shfl, Shmt2, Sigmar1, Slc10a1, Slc19a2, Slc22a1, Slc22a18, Slc22a7, Slc25a25, Slc27a2, Slco1a1, Smim14, Spcs3, Sqor, Srm, Stac3, Stard10, Stbd1,
Sub1, SULT1C1, Sult2a1, Sumo3, Tacr1, Tfrc, Timm23, Tln2, Tmcc2, Tmed10, Tmed2, Tmed7, Tmed9, Tmem14c, Tmem205, Tnfaip1, Tnfsf12, Tprg1l, Trappc6a, Tsc22d1, Tsku, Tst, Ubl4a, Ufsp2, Ugdh,
Ugt2b15, Uqcc2, Uqcrc2, Uqcrh, Urah, Uso1, Vkorc1, Vps29, Vtn, Ybx3, Zfp354a

Gene set: Vinblastine-0.3 mg/kg in Saline-Rat-Liver-1d
